AE-32-NZ70_0.1uM
Homo sapiens, Harmonizome dataset NIBR DRUG-seq U2OS MoA Box Gene Expression Profiles

Dose=0.1uM, ATX inhibitor 7, Autotaxin inhibitor targeting ENPP2 (Novartis, 117822197)

Link: https://pubchem.ncbi.nlm.nih.gov/compound/117822197
Set type: drug perturbation
Association: gene-drug perturbation associations by differential expression of gene following drug perturbation
Measurement: gene expression by RNA-seq

Increased expression (8):
RPLP1 BLVRB SRMS RRP9 NOP16 MRPL36 PMEPA1 NDUFAF8
